Gene set: Baicalin_SW 1271
Species: Homo sapiens
Database: Harmonizome dataset Tahoe Therapeutics Tahoe 100M Perturbation Atlas
Description: Baicalin perturbation in SW 1271 cell line (Tahoe Therapeutics)
Set type: drug perturbation
Association: gene-drug perturbation associations by differential expression of gene following drug perturbation
Measurement: gene expression by RNA-seq

Increased expression (100):
- PDE4D (phosphodiesterase 4D)
- ANKRD28 (ankyrin repeat domain 28)
- SMAD3 (SMAD family member 3)
- TOP2A (DNA topoisomerase II alpha)
- PCBP2 (poly(rC) binding protein 2)
- HIVEP2 (HIVEP zinc finger 2)
- ELL2 (elongation factor for RNA polymerase II 2)
- CHD1 (chromodomain helicase DNA binding protein 1)
- TXNRD1 (thioredoxin reductase 1)
- PBX3 (PBX homeobox 3)
- TPX2 (TPX2 microtubule nucleation factor)
- TAF1D (TATA-box binding protein associated factor, RNA polymerase I subunit D)
- EEF2 (eukaryotic translation elongation factor 2)
- CENPF (centromere protein F)
- NAV2 (neuron navigator 2)
- ZNF292 (zinc finger protein 292)
- YAP1 (Yes1 associated transcriptional regulator)
- DIAPH3 (diaphanous related formin 3)
- ARIH1 (ariadne RBR E3 ubiquitin protein ligase 1)
- KIAA1958 (KIAA1958)
- BIRC3 (baculoviral IAP repeat containing 3)
- KIAA1328 (KIAA1328)
- HNRNPA2B1 (heterogeneous nuclear ribonucleoprotein A2/B1)
- AKAP9 (A-kinase anchoring protein 9)
- ECT2 (epithelial cell transforming 2)
- DGKD (diacylglycerol kinase delta)
- MBNL2 (muscleblind like splicing regulator 2)
- CD44 (CD44 molecule (IN blood group))
- ARL15 (ARF like GTPase 15)
- MYH9 (myosin heavy chain 9)
- ABL1 (ABL proto-oncogene 1, non-receptor tyrosine kinase)
- DYNC1H1 (dynein cytoplasmic 1 heavy chain 1)
- MKI67 (marker of proliferation Ki-67)
- CKAP2 (cytoskeleton associated protein 2)
- SPAG9 (sperm associated antigen 9)
- HJURP (Holliday junction recognition protein)
- WDPCP (WD repeat containing planar cell polarity effector)
- RSRC2 (arginine and serine rich coiled-coil 2)
- PRKDC (protein kinase, DNA-activated, catalytic subunit)
- RB1CC1 (RB1 inducible coiled-coil 1)
- DSCAM (DS cell adhesion molecule)
- CEP250 (centrosomal protein 250)
- ARHGEF12 (Rho guanine nucleotide exchange factor 12)
- MRE11 (MRE11 double strand break repair nuclease)
- MKLN1 (muskelin 1)
- ANKRD36C (ankyrin repeat domain 36C)
- XPO1 (exportin 1)
- PSME4 (proteasome activator subunit 4)
- MIS18BP1 (MIS18 binding protein 1)
- CRIM1 (cysteine rich transmembrane BMP regulator 1)
- NCEH1 (neutral cholesterol ester hydrolase 1)
- SGO2 (shugoshin 2)
- ANLN (anillin, actin binding protein)
- GIGYF2 (GRB10 interacting GYF protein 2)
- PER1 (period circadian regulator 1)
- POLR2A (RNA polymerase II subunit A)
- RFC3 (replication factor C subunit 3)
- CDK5RAP2 (CDK5 regulatory subunit associated protein 2)
- PHC3 (polyhomeotic homolog 3)
- MATR3 (matrin 3)
- TRA2A (transformer 2 alpha homolog)
- RNF145 (ring finger protein 145)
- PCNX1 (pecanex 1)
- PIK3C2A (phosphatidylinositol-4-phosphate 3-kinase catalytic subunit type 2 alpha)
- TFG (trafficking from ER to golgi regulator)
- HMMR (hyaluronan mediated motility receptor)
- GLS2 (glutaminase 2)
- RALGAPA2 (Ral GTPase activating protein catalytic subunit alpha 2)
- SREK1 (splicing regulatory glutamic acid and lysine rich protein 1)
- BUB1 (BUB1 mitotic checkpoint serine/threonine kinase)
- SLC2A3 (solute carrier family 2 member 3)
- AFF4 (ALF transcription elongation factor 4)
- NCAPD2 (non-SMC condensin I complex subunit D2)
- YBX3 (Y-box binding protein 3)
- ITGB1 (integrin subunit beta 1)
- PCM1 (pericentriolar material 1)
- STK24 (serine/threonine kinase 24)
- CTNNA1 (catenin alpha 1)
- G3BP1 (G3BP stress granule assembly factor 1)
- HNRNPA1 (heterogeneous nuclear ribonucleoprotein A1)
- CEP295 (centrosomal protein 295)
- HYCC1 (hyccin PI4KA lipid kinase complex subunit 1)
- NUMA1 (nuclear mitotic apparatus protein 1)
- CKAP2L (cytoskeleton associated protein 2L)
- CUL3 (cullin 3)
- SSH1 (slingshot protein phosphatase 1)
- HSP90AB1 (heat shock protein 90 alpha family class B member 1)
- CORO1C (coronin 1C)
- CENPE (centromere protein E)
- KIF23 (kinesin family member 23)
- DYNC2H1 (dynein cytoplasmic 2 heavy chain 1)
- ALG9 (ALG9 alpha-1,2-mannosyltransferase)
- PANK3 (pantothenate kinase 3)
- RERE (arginine-glutamic acid dipeptide repeats)
- TTK (TTK protein kinase)
- ATAD2B (ATPase family AAA domain containing 2B)
- PNN (pinin, desmosome associated protein)
- WWTR1 (WW domain containing transcription regulator 1)
- VPS13C (vacuolar protein sorting 13 homolog C)
- AMBRA1 (autophagy and beclin 1 regulator 1)

Decreased expression (100):
GAPDH, TPT1, VIM, LDHA, PLOD2, TMSB10, SERPINE2, HMGA2, FNDC3B, ANGPTL4, NDRG1, MTHFD1L, ZC3HAV1, N4BP2L2, PRR16, PTMA, ERO1A, TM4SF1, ZBTB20, AHNAK, POTEF, HSPA5, KCNMA1, RAI14, DST,
UACA, IGF2, CALM1, HSP90B1, SLC25A37, MT2A, TPI1, TIMP1, PLEK2, ERRFI1, TANC2, ACTG1, MARCKS, PRSS23, EIF1, ENO1, PODXL, BMPR2, BTG1, ERC2, UBE2E2, PCED1B, IGFBP3, FMN1, SERPINE1,
RPL35A, B2M, S100A6, RABGEF1, PTPRG, RPLP1, SLC38A2, FTH1, DNAAF9, S100A10, RPL26, HILPDA, LRRFIP1, MYOF, ARHGAP5, LOC112694756, EGFR, MACF1, DYNLRB1, CD55, CAVIN1, YWHAB, NPAS2, WSB1, PAG1,
INTS6, ARPC2, IER3, ZFHX3, EGR1, PURA, UBB, HLA-B, PARD3, ASPH, NALCN, RPL9, FTL, RPS13, DLGAP4, GPC6, CAP1, MAP3K2, PTK2, RPS6, COL5A1, RPS21, THBS1, P4HA1, GNPDA1
